CRCGN008_HEPG2_24H:P11
Homo sapiens, Harmonizome dataset Carcinogenome Chemical Perturbation Carcinogenicity Signatures

BRD-K63993117 2.54 um perturbation at 24 h in HEPG2 (Carcinogenome)

Set type: small molecule perturbation
Association: gene-small molecule perturbation associations by differential expression of gene following small molecule perturbation
Measurement: gene expression by L1000 assay

Increased expression (21):
MYLK, MELK, STK10, NOTCH1, P4HTM, INPP4B, SNAP25, ALDOC, GPER1, IKBKE, CHN1, MAP7, NSDHL, SSBP2, USP6NL, RRS1, WDTC1, EVL, CDCA4, STXBP2, SKIC2

Decreased expression (17):
CCNB2 ZMIZ1 IARS2 CCDC86 RPS5 OXA1L ST6GALNAC2 NGRN SUPV3L1 TXNDC9 CASP7 RBM34 CPSF7 DERA NUDT11 MAFB DMRT1
